Organism: Homo sapiens
Source: Harmonizome dataset LINCS L1000 CMAP Signatures of Differentially Expressed Genes for Small Molecules
Set type: small molecule perturbation
Association: gene-small molecule associations by differential expression of gene following small molecule perturbation
Measurement: gene expression by L1000 assay

Increased expression (60):
SYNM, FOLR1, TSPAN31, TNNC2, CYBA, SFTPA2, PEX11A, 1060P11.3, PADI2, CD44, ZEB2, DPYSL2, GPX3, EFEMP1, TMEM47, SCGB1D2, TPD52L1, PLCB4, CYP1B1, PDGFC, CX3CR1, SFN, FHL1, SYBU, TPM1,
AXL, ADIRF, TSPAN7, DOK5, MAF, IFIT1, AMIGO2, WWTR1, MEF2C, SFRP1, MAP2K5, MYOT, MSN, IARS2, TGFA, NR0B1, FGF13, TNNT1, ARHGEF3, MYOF, ANXA1, CXCL12, MYBPC1, NPTX2, TOX,
SLPI, BHLHE41, NR3C1, CLIC5, ADRB2, HOXC6, TSPAN8, PROM1, VIM, ITM2A

Decreased expression (35):
- ADM (adrenomedullin)
- BEX3 (brain expressed X-linked 3)
- CA2 (carbonic anhydrase 2)
- CALML5 (calmodulin like 5)
- CAMK2N1 (calcium/calmodulin dependent protein kinase II inhibitor 1)
- CDC42 (cell division cycle 42)
- COL3A1 (collagen type III alpha 1 chain)
- COL5A1 (collagen type V alpha 1 chain)
- COL6A3 (collagen type VI alpha 3 chain)
- CTSK (cathepsin K)
- CXCL9 (C-X-C motif chemokine ligand 9)
- DNM1L (dynamin 1L)
- FASN (fatty acid synthase)
- HIC2 (HIC ZBTB transcriptional repressor 2)
- IDO1 (indoleamine 2,3-dioxygenase 1)
- IGKV1-5 (immunoglobulin kappa variable 1-5)
- IGKV4-1 (immunoglobulin kappa variable 4-1)
- MMD (monocyte to macrophage differentiation associated)
- MMP10 (matrix metallopeptidase 10)
- MMP11 (matrix metallopeptidase 11)
- MMP12 (matrix metallopeptidase 12)
- MMP7 (matrix metallopeptidase 7)
- MMP9 (matrix metallopeptidase 9)
- PF4 (platelet factor 4)
- PLBD1 (phospholipase B domain containing 1)
- PMM2 (phosphomannomutase 2)
- RAD23B (RAD23 nucleotide excision repair protein B)
- S100A12 (S100 calcium binding protein A12)
- SOD2 (superoxide dismutase 2)
- STAT1 (signal transducer and activator of transcription 1)
- TFRC (transferrin receptor)
- TJP2 (tight junction protein 2)
- TUBB2A (tubulin beta 2A class IIa)
- VWF (von Willebrand factor)
- YTHDF1 (YTH N6-methyladenosine RNA binding protein F1)

Gene list: BRD-K72636697_QL-X-138_HT29_24_h_3.33_um
